Gene set: CPC006 U937 6H-geldanamycin-10.0
Species: Homo sapiens
Database: Enrichr library LINCS L1000 Chem Pert
Set type: genes differentially expressed after treatment with a drug or compound
Resource: https://clue.io/

Up-regulated or higher (69):
- AAGAB (alpha and gamma adaptin binding protein)
- AASS (aminoadipate-semialdehyde synthase)
- ABCB9 (ATP binding cassette subfamily B member 9)
- ACSL5 (acyl-CoA synthetase long chain family member 5)
- ADRA2C (adrenoceptor alpha 2C)
- ALG8 (ALG8 alpha-1,3-glucosyltransferase)
- ASF1A (anti-silencing function 1A histone chaperone)
- ATOSB (atos homolog B)
- ATP6V0A1 (ATPase H+ transporting V0 subunit a1)
- ATP8B2 (ATPase phospholipid transporting 8B2)
- AURKA (aurora kinase A)
- BAIAP3 (BAI1 associated protein 3)
- BAX (BCL2 associated X, apoptosis regulator)
- BMP8A (bone morphogenetic protein 8a)
- BSPRY (B-box and SPRY domain containing)
- CA3 (carbonic anhydrase 3)
- CAPN10 (calpain 10)
- CCKBR (cholecystokinin B receptor)
- CCL25 (C-C motif chemokine ligand 25)
- CCND2 (cyclin D2)
- CEP104 (centrosomal protein 104)
- CTBP2 (C-terminal binding protein 2)
- CUL9 (cullin 9)
- CYP2W1 (cytochrome P450 family 2 subfamily W member 1)
- DAPK1 (death associated protein kinase 1)
- DICER1 (dicer 1, ribonuclease III)
- DTL (denticleless E3 ubiquitin protein ligase adapter)
- EMILIN1 (elastin microfibril interfacer 1)
- EXOSC4 (exosome component 4)
- FSD1 (fibronectin type III and SPRY domain containing 1)
- FTSJ1 (FtsJ RNA 2'-O-methyltransferase 1)
- GRK6 (G protein-coupled receptor kinase 6)
- GTF2H3 (general transcription factor IIH subunit 3)
- HSP90B1 (heat shock protein 90 beta family member 1)
- HSPH1 (heat shock protein family H (Hsp110) member 1)
- IGHM (immunoglobulin heavy constant mu)
- IL16 (interleukin 16)
- INTS9 (integrator complex subunit 9)
- ITGBL1 (integrin subunit beta like 1)
- KNG1 (kininogen 1)
- LGMN (legumain)
- LILRB3 (leukocyte immunoglobulin like receptor B3)
- MELK (maternal embryonic leucine zipper kinase)
- MLEC (malectin)
- MPP3 (MAGUK p55 scaffold protein 3)
- MPZL1 (myelin protein zero like 1)
- NEU2 (neuraminidase 2)
- NFIB (nuclear factor I B)
- NPHP4 (nephrocystin 4)
- NR0B2 (nuclear receptor subfamily 0 group B member 2)
- NREP (neuronal regeneration related protein)
- NUDT9 (nudix hydrolase 9)
- PAGR1 (PAXIP1 associated glutamate rich protein 1)
- PHGDH (phosphoglycerate dehydrogenase)
- PHKA1 (phosphorylase kinase regulatory subunit alpha 1)
- PTK2B (protein tyrosine kinase 2 beta)
- PUS7L (pseudouridine synthase 7 like)
- REG1CP (regenerating family member 1 gamma, pseudogene)
- RITA1 (RBPJ interacting and tubulin associated 1)
- SHTN1 (shootin 1)
- SMYD3 (SET and MYND domain containing 3)
- TAFAZZIN (tafazzin, phospholipid-lysophospholipid transacylase)
- TBC1D1 (TBC1 domain family member 1)
- TBC1D9B (TBC1 domain family member 9B)
- TIMELESS (timeless circadian regulator)
- TRAM2 (translocation associated membrane protein 2)
- VIPAS39 (VPS33B interacting protein, apical-basolateral polarity regulator, spe-39 homolog)
- ZNF10 (zinc finger protein 10)
- ZNF586 (zinc finger protein 586)

Down-regulated or lower (98):
ACADL, ADRB3, ALOX5AP, ASAP3, ASF1B, ASIC2, ASMT, ASPH, ATP5PO, ATXN7L1, BCLAF1, BHLHE40, BMP3, BMP7, CA4, CACNB1, CAMK2A, CCDC33, CCDC40, CD24, CD7, CDC73, CHAT, CMPK1, COBLL1,
COG7, CPNE3, CREBBP, CTNNA1, CTNND1, CYLD, DCPS, DEPDC5, DHRS2, DICER1, DLEC1, DNAL4, DOCK6, DPF2, DPP6, EHD1, ENOPH1, ERP44, EXTL1, FAM135A, FBLN5, FBN1, FOXG1, GAR1, GATA3,
GRM2, HDAC6, HEMK1, HNRNPL, HS3ST1, HSD17B12, HSP90AB1, INPP1, KCNJ5, LINC00652, LONRF3, LPGAT1, MICALL1, NALF2, NOTCH1, NRAS, NRCAM, NRF1, OPLAH, PPIL2, PPP1R17, PRKACA, PRKACB, RAI14, REX1BD,
RSRP1, SESN1, SMNDC1, TNFRSF4, TRIB1, UBE3C, XBP1, ZNF451, ZNF783, ZNF787, ZNF79, ZNF821, ZNF839, ZNHIT1, ZNHIT2, ZNHIT3, ZNHIT6, ZPBP, ZRSR2, ZSCAN12, ZSCAN16, ZYX, ZZEF1
